# deptropine-6523

Organism: Homo sapiens
Source: Harmonizome dataset CMAP Signatures of Differentially Expressed Genes for Small Molecules
Set type: small molecule perturbation
Association: gene-small molecule associations by differential expression of gene following small molecule perturbation
Measurement: gene expression by microarray

Increased expression (99):
GJA8, HLA-DQB1, GNAO1, KNG1, OR1D2, KLK7, FGB, ITGB3, CASP10, DNALI1, DICER1, RELB, TFCP2, TRIL, HCG4, CLTA, NIBAN1, HBEGF, CNN3, FLJ11292, ENPEP, CD6, POU2F2, ACKR5, CRHR2,
BTG2, SLC30A3, KMT5A, ZNF407, KCNJ5, WIPF1, AK2, HP1BP3, HYAL4, IGKV1D-13, GRIA1, PTAFR, PLCB1, GPR85, GYPB, SPON1, PIGC, CNTNAP2, KIR2DL5A, FOXA2, MTSS1, TTC38, CD79B, CDC25A, ZNF222,
KCNAB1, CCDC71, ETV5, ZNF384, LRRC40, SLC44A1, FSCN1, GAP43, MSI1, ZC3H7B, FYB1, PLXNC1, ZMIZ2, DTNA, HBB, PRB1, RUNX1, IGF2BP3, RGS20, CST1, FBLN1, PEX5, TRIM3, SNED1, PDGFC,
BGN, ALS2CL, PDE4B, ABCF2, HDAC5, BCKDHB, ICAM1, BBS9, GPR135, NFKBIB, IL1RN, ZEB1, C19orf73, NID1, SFTPD, SIGLEC8, NUDCD3, ZZEF1, TRD, CORO2B, FBN1, PCDHGA10, ASPH, CALD1

Decreased expression (98):
- CPOX (coproporphyrinogen oxidase)
- KREMEN2 (kringle containing transmembrane protein 2)
- RIPK1 (receptor interacting serine/threonine kinase 1)
- MPP3 (MAGUK p55 scaffold protein 3)
- BPNT2 (3'(2'), 5'-bisphosphate nucleotidase 2)
- ZNF492 (zinc finger protein 492)
- RRS1 (regulator of ribosome synthesis 1)
- IFT54 (intraflagellar transport 54)
- LOC730101 (uncharacterized LOC730101)
- PIM2 (Pim-2 proto-oncogene, serine/threonine kinase)
- SECTM1 (secreted and transmembrane 1)
- F8 (coagulation factor VIII)
- IL4R (interleukin 4 receptor)
- IGSF1 (immunoglobulin superfamily member 1)
- CHRNA5 (cholinergic receptor nicotinic alpha 5 subunit)
- ZNF573 (zinc finger protein 573)
- ZNF10 (zinc finger protein 10)
- FANCC (FA complementation group C)
- SYBU (syntabulin)
- TRMT13 (tRNA methyltransferase 13)
- NALF2 (NALCN channel auxiliary factor 2)
- GUF1 (GTP binding elongation factor GUF1)
- RNF25 (ring finger protein 25)
- NUP42 (nucleoporin 42)
- VPS50 (VPS50 subunit of EARP/GARPII complex)
- BMP15 (bone morphogenetic protein 15)
- ZNF280D (zinc finger protein 280D)
- KATNIP (katanin interacting protein)
- GID4 (GID complex subunit 4 homolog)
- LINC00115 (long independently transcribed non-coding RNA 115)
- AZI2 (5-azacytidine induced 2)
- PDE6B (phosphodiesterase 6B)
- ZNF701 (zinc finger protein 701)
- KLHL25 (kelch like family member 25)
- BAG4 (BAG cochaperone 4)
- TOP6BL (TOP6B like initiator of meiotic double strand breaks)
- PER3 (period circadian regulator 3)
- IDI2-AS1 (IDI2 antisense RNA 1)
- DDIT3 (DNA damage inducible transcript 3)
- TSPAN2 (tetraspanin 2)
- CHRM3 (cholinergic receptor muscarinic 3)
- TAF12 (TATA-box binding protein associated factor 12)
- GATB (glutamyl-tRNA amidotransferase subunit B)
- NFE2L3 (NFE2 like bZIP transcription factor 3)
- PCDHB3 (protocadherin beta 3)
- NOL12 (nucleolar protein 12)
- TTBK2 (tau tubulin kinase 2)
- DYNC2H1 (dynein cytoplasmic 2 heavy chain 1)
- ZNF675 (zinc finger protein 675)
- GABPA (GA binding protein transcription factor subunit alpha)
- BRIP1 (BRCA1 interacting DNA helicase 1)
- UBXN8 (UBX domain protein 8)
- RAB11FIP5 (RAB11 family interacting protein 5)
- SLC26A2 (solute carrier family 26 member 2)
- RPL10L (ribosomal protein L10 like)
- PIN1 (peptidylprolyl cis/trans isomerase, NIMA-interacting 1)
- CHEK2 (checkpoint kinase 2)
- PPP4R3B (protein phosphatase 4 regulatory subunit 3B)
- MANBA (mannosidase beta)
- LMO2 (LIM domain only 2)
- METTL25B (methyltransferase like 25B)
- STAG3L4 (STAG3 cohesin complex component like 4 (pseudogene))
- HOXA4 (homeobox A4)
- SPIDR (scaffold protein involved in DNA repair)
- PLEKHM2 (pleckstrin homology and RUN domain containing M2)
- CTAGE9 (CTAGE family member 9)
- POLR3D (RNA polymerase III subunit D)
- NRBF2 (nuclear receptor binding factor 2)
- PRR15L (proline rich 15 like)
- NUDT6 (nudix hydrolase 6)
- ARID3B (AT-rich interaction domain 3B)
- GNA13 (G protein subunit alpha 13)
- MBIP (MAP3K12 binding inhibitory protein 1)
- CLCF1 (cardiotrophin like cytokine factor 1)
- LMBR1L (limb development membrane protein 1 like)
- MORC3 (MORC family CW-type zinc finger 3)
- RP2 (RP2 activator of ARL3 GTPase)
- MBTPS2 (membrane bound transcription factor peptidase, site 2)
- C5 (complement C5)
- LCP1 (lymphocyte cytosolic protein 1)
- LYRM9 (LYR motif containing 9)
- MTCL1 (microtubule crosslinking factor 1)
- WNT10B (Wnt family member 10B)
- ACTR3B (actin related protein 3B)
- SHARPIN (SHANK associated RH domain interactor)
- PAQR3 (progestin and adipoQ receptor family member 3)
- CACNA2D2 (calcium voltage-gated channel auxiliary subunit alpha2delta 2)
- TBL1XR1 (TBL1X/Y related 1)
- HERC6 (HECT and RLD domain containing E3 ubiquitin protein ligase family member 6)
- ACTR8 (actin related protein 8)
- SARS2 (seryl-tRNA synthetase 2, mitochondrial)
- F3 (coagulation factor III, tissue factor)
- SMPD2 (sphingomyelin phosphodiesterase 2)
- MBOAT2 (membrane bound glycerophospholipid O-acyltransferase 2)
- LRFN3 (leucine rich repeat and fibronectin type III domain containing 3)
- LRRC8E (leucine rich repeat containing 8 VRAC subunit E)
- GRTP1 (growth hormone regulated TBC protein 1)
- RAB23 (RAB23, member RAS oncogene family)
